# CRCGN013_HEPG2_24H:E14

Organism: Homo sapiens
Source: Harmonizome dataset Carcinogenome Chemical Perturbation Carcinogenicity Signatures
Set type: small molecule perturbation
Association: gene-small molecule perturbation associations by differential expression of gene following small molecule perturbation
Measurement: gene expression by L1000 assay

methyl (z)-2-(dimethylamino)-n-((methylcarbamoyl)oxy)-2-oxoethanimidothioate 10.03 um perturbation at 24 h in HEPG2 (Carcinogenome)

Increased expression (21):
- GNAI1 (G protein subunit alpha i1)
- CHN1 (chimerin 1)
- GPER1 (G protein-coupled estrogen receptor 1)
- HERC6 (HECT and RLD domain containing E3 ubiquitin protein ligase family member 6)
- ADAT1 (adenosine deaminase tRNA specific 1)
- EPN2 (epsin 2)
- DYRK3 (dual specificity tyrosine phosphorylation regulated kinase 3)
- E2F2 (E2F transcription factor 2)
- UBR7 (ubiquitin protein ligase E3 component n-recognin 7)
- CEP57 (centrosomal protein 57)
- MYLK (myosin light chain kinase)
- PAF1 (PAF1 component of Paf1/RNA polymerase II complex)
- CDPF1 (cysteine rich DPF motif domain containing 1)
- CHMP6 (charged multivesicular body protein 6)
- GARRE1 (granule associated Rac and RHOG effector 1)
- P4HTM (prolyl 4-hydroxylase, transmembrane)
- BACE2 (beta-secretase 2)
- DEPDC1 (DEP domain containing 1)
- KIF20A (kinesin family member 20A)
- LIFR (LIF receptor subunit alpha)
- ACTN4 (actinin alpha 4)

Decreased expression (20):
CCNB2 LDHD DHRS7 ZNF586 NRIP1 NGRN OXA1L HSD17B11 HERPUD1 PCNA SLC7A5 ZNF274 ADI1 PUM1 TARBP1 DUSP14 CNDP2 RFC2 MAP4K4 TRIB3
